Organism: Homo sapiens
Source: CM4AI KOLF21J CRISPRi Gene Perturbation Atlas, Harmonizome

Up-regulated genes (237):
ABCC4, ACAA2, ACVRL1, ADAM18, ADGRD1, ADRA2A, AKR1B1, ALOXE3, ANKRD11, ART4, ASPA, ATXN3, BDKRB1, BGN, BMP8B, BOLL, BTBD16, C11orf91, C16orf86, C19orf73, CABP4, CACNG2, CACNG3, CALHM5, CAPN14,
CAPSL, CCDC166, CCDC185, CCK, CCNB3, CD300LF, CD300LG, CD6, CD8B2, CDC20B, CDH5, CES2, CFAP45, CIB3, CIMAP1D, CLDN2, CLNK, CLPTM1, CLRN1, COX8C, CWH43, CXCL13, CXorf65, CYTH4, DBH,
DDI2, DDN, DEFB134, DEPP1, DHCR7, DMRT2, DMTN, DNAAF6, DNAH17, DND1, DPP6, DUOX2, EDN1, EFCAB3, EIF2D, ERVV-2, EVA1B, EXOC1L, EXOC3L1, FAM151A, FGF23, FOXE3, FRMD7, GABRA4, GADL1,
GAGE12H, GALNTL5, GCKR, GGTA1, GJA9, GLRA3, GNAL, GREM1, GSTM5, GYPB, H1-8, HCRTR2, HMX1, HNF1B, HRG, HUS1B, HYAL1, IFIT2, IFRD1, IGFL2, IL1B, INHBB, IRAG2, ISLR2, ITGA11,
ITGA7, IZUMO3, JAZF1, KANK3, KCNA7, KCNJ15, KIF4B, KLHL28, LCN15, LRG1, LRRC46, LRRD1, LTB4R2, MB21D2, MBOAT4, MEP1A, MEPE, MESP1, MLEC, MROH5, MS4A15, MS4A4A, MS4A4E, MTFR2, MYBPHL,
MYF5, MYH13, MYH15, MYH7B, NAA11, NACA2, NAIF1, NAMPT, NAPSA, NDUFB3, NECAB2, NEK9, NFAM1, NPIPA9, NTNG1, NUTM2B, OBP2B, OCM, OLAH, OLIG2, OR10A2, OR14A16, OR2I1, OR4D9, OR6J1,
OR9Q1, OTOP1, PAG1, PCDH8, PCDHB8, PDE6C, PDF, PENK, PHRF1, PIWIL3, PLA2G12A, PLA2G4D, PLB1, PLVAP, PNLIP, POTEJ, POU4F3, PPP2R3A, PRB2, PRDM13, PRKAG2, PRKCH, PROB1, PRR22, PSMA8,
PSMB3, RNASE9, RNF224, RPL39, RUFY4, SAA2, SAMD1, SAMD7, SDHAF2, SERPINA11, SERPINB2, SHISA8, SIM1, SIX6, SLAMF1, SLAMF7, SLC22A11, SLC25A45, SLC35G5, SLC39A13, SLC39A7, SLC5A1, SLC9C1, SMIM24, SMPD1,
SP7, SPATA3, SPATA31G1, SPMIP9, SQOR, SULT1A3, SYT15, SYTL2, TECTB, TGM4, TIMM13, TLR1, TLR6, TMEM89, TNFRSF25, TP53AIP1, TRAPPC2B, TRH, TTC24, TYR, UBE2U, UPK3A, VAV1, VLDLR, VN1R1,
WNT11, YPEL4, ZAR1, ZC3H7A, ZCCHC12, ZFP92, ZMYM1, ZNF415, ZNF600, ZNF831, ZNF843, ZSWIM2

Silenced gene: ENDOU
